CRCGN009_HEPG2_24H:G02
Homo sapiens, Harmonizome dataset Carcinogenome Chemical Perturbation Carcinogenicity Signatures

mepyramine 19.8 um perturbation at 24 h in HEPG2 (Carcinogenome)

Set type: small molecule perturbation
Association: gene-small molecule perturbation associations by differential expression of gene following small molecule perturbation
Measurement: gene expression by L1000 assay

Increased expression (33):
MLLT11, INPP4B, GPER1, GPATCH8, CHMP6, P4HA2, AXIN1, MYLK, P4HTM, E2F2, GSTZ1, FZD7, OXCT1, XPNPEP1, KCNK1, PLSCR1, MEST, IKBKE, LPAR2, PFKL, SFTPB, CLPX, TRAM2, EVL, ECD,
GATD3, NOSIP, FCHO1, RAB11FIP1, STUB1, SCRN1, PARP1, CRYZL1

Decreased expression (36):
- FASTKD5 (FASTK mitochondrial RNA regulator 5)
- IARS2 (isoleucyl-tRNA synthetase 2, mitochondrial)
- ST6GALNAC2 (ST6 N-acetylgalactosaminide alpha-2,6-sialyltransferase 2)
- CDC20 (cell division cycle 20)
- HERPUD1 (homocysteine inducible ER protein with ubiquitin like domain 1)
- NGRN (neugrin, neurite outgrowth associated)
- ZDHHC6 (zDHHC palmitoyltransferase 6)
- HLA-DMA (major histocompatibility complex, class II, DM alpha)
- NT5DC2 (5'-nucleotidase domain containing 2)
- PCNA (proliferating cell nuclear antigen)
- TARBP1 (tRNA guanosine 2 -O-methyltransferase TARBP1)
- ITFG1 (integrin alpha FG-GAP repeat containing 1)
- ADI1 (acireductone dioxygenase 1)
- TOMM34 (translocase of outer mitochondrial membrane 34)
- MAPK13 (mitogen-activated protein kinase 13)
- CCNB2 (cyclin B2)
- WASHC4 (WASH complex subunit 4)
- HMGCS1 (3-hydroxy-3-methylglutaryl-CoA synthase 1)
- YTHDF1 (YTH N6-methyladenosine RNA binding protein F1)
- SLC35F2 (solute carrier family 35 member F2)
- EGF (epidermal growth factor)
- RNF167 (ring finger protein 167)
- FIS1 (fission, mitochondrial 1)
- GTPBP8 (GTP binding protein 8)
- TEX30 (testis expressed 30)
- PRAF2 (PRA1 domain family member 2)
- CRYZ (crystallin zeta)
- NSDHL (NAD(P) dependent 3-beta-hydroxysteroid dehydrogenase NSDHL)
- PLEKHJ1 (pleckstrin homology domain containing J1)
- GOLT1B (golgi transport 1B)
- MNAT1 (MNAT1 component of CDK activating kinase)
- GTF2A2 (general transcription factor IIA subunit 2)
- DUSP4 (dual specificity phosphatase 4)
- PPY (pancreatic polypeptide)
- UBE3C (ubiquitin protein ligase E3C)
- PEX3 (peroxisomal biogenesis factor 3)
